Set: OR2L3
Species: Homo sapiens
Database: Enrichr library LINCS L1000 CRISPR KO Consensus Sigs
Set type: genes differentially expressed after knockdown, knockout, mutation or overexpression of the named gene
Resource: https://maayanlab.cloud/sigcom-lincs/#/Download

Up-regulated or higher (247):
NIT1 SNX13 RBBP8 SIRT3 NBPF10 SCNN1A SOBP FGG KRT18 STC2 C1S CEBPB CD93 THBD TPPP3 SOX4 ASPN LY96 GAS7 FKBP4 EFNA1 ZNF165 SPINK1 PLK2 CRISP3
USP22 HMGCS1 ADIPOQ FGA C3 IGFBP5 GLUL AZGP1 GOLM1 DNMT3A MYH10 BTBD3 RUNX1T1 TMED5 CNN3 CADM1 PLIN1 CYP4B1 EIF5B APOB FGFR1 COL11A1 OSMR AMPD3 STIP1
GPC3 MMP2 DPT EGFL6 FBLN2 RAP1GAP2 ETS1 RBP4 NR4A1 HSPA1A EGR3 HSPA6 ATF3 TIMP1 ESYT1 TMPRSS3 TOX PDE8A ID1 MEST FADS3 CDH1 NPC1 WIPI1 SELENOP
TPBG COL3A1 HYOU1 RAPGEF5 CP SHC1 TNFAIP6 TSPYL5 BAG3 WDR19 RGS16 G0S2 TNFSF10 TENT4A COL15A1 AREG EPCAM CYP26B1 ALB TRIB3 PDPK1 SLC19A2 COL6A2 CITED2 SERINC5
SC5D COMP GJA1 CASP4 WSB1 SPARCL1 CD40 DNAJB6 CA2 PAPSS1 ARG2 RARRES2 TAX1BP3 MFAP4 DEFB1 BEX4 ALOX5 SOD2 CD55 SIRPA INHBE FN1 ACAD8 VTCN1 APOH
IRS1 FGFR2 PEG10 LRRFIP1 DDR2 SGK1 SNX7 MAN2A1 S100A4 WBP4 ETS2 ITIH5 TFPI2 STK39 CHI3L1 PELI1 SERPINA1 CDKN1A KRT23 GNA11 PRDX2 ARNT2 TULP3 PDE2A OLFML2B
ADIRF CLEC3B INHBB PXDN EZR PELO ABAT LRIG1 FBLN1 CCN1 CXCL10 IL1R1 SCGB2A1 BEX1 ANGPTL2 TMCC1 NCOA2 DNAJA3 EGR1 BRD4 SPRY1 BCL6 PFKFB3 KRT19 AQP1
A2M COL6A1 CEACAM6 PLEKHM1 ZNF395 LEPROT CLDN1 PCSK6 CLEC7A DHCR24 SLC27A3 TGFBI TASOR2 SERPING1 MN1 FABP4 CLEC2B ANXA3 SLPI MICAL2 SLCO3A1 S100A2 GEM HOXD1 C5AR1
BEX3 SLC25A46 MAFB KRT17 EPHX1 HP PCDH17 FBXO21 PPP2CB ST6GAL1 CANX SERPINF1 ATP6V1C1 KCNK3 TMBIM1 CHST15 MPZL2 WFDC2 ANKS1A MMP9 SCGB1D2 ACKR3 MYC CPE TACSTD2
CILP DAAM2 SST MET TCEAL9 CTSK ZBTB35 SOX9 EMC2 SCARB2 CFB ALDH2 EMP1 BCL2L2 BTG2 RGCC AHCYL1 DLK1 ORM1 ARMCX2 MECOM CAV1

Down-regulated or lower (245):
ABCG2, ACE2, ACOX2, ACTC1, ADA, ADAMDEC1, AGR2, AKR7A2, AKR7A3, AKT3, ANP32B, ANXA6, AOC1, ARHGAP6, ASF1B, ATP10B, ATP5F1D, ATP5MC2, ATP8A1, B4GALT6, BAMBI, BBOX1, BIN1, BIRC5, BMP6,
BRINP3, BUB3, BZW2, CALB1, CBR3, CCDC85B, CCL5, CCNF, CD3E, CD48, CD8A, CDC42EP3, CDH17, CDH2, CEACAM5, CENPE, CHL1, CHST11, CLCA1, CLDN8, COL4A6, COPS7A, CPS1, CREB3L1, CREG1,
CRYBG1, CST7, CTNNB1, CTSW, CXCL5, CYBA, CYP4F2, DCXR, DEFA5, DEFA6, DES, DET1, DHFR, DHRS11, DIPK1A, DKK1, DLGAP5, DMD, DNASE1L3, DPEP1, DPP6, DUSP2, EAF2, ECI2, EDF1,
EEF1D, EIF5, EPHB2, ERP29, EXOG, F12, F8, FABP1, FABP7, FAR2, FCGBP, FGFR4, FKTN, FLNC, FPGS, GAP43, GATA6, GATM, GBA3, GLYAT, GPA33, GPM6A, GYPC, HACD1, HBD,
HEPH, HERC5, HMGB2, HMMR, HOPX, HOXA11, HPRT1, HSPB7, IGFBP2, IGFBP6, IKZF1, IL2RG, KANK1, KAT7, KCNJ16, KDM5D, KIF20A, KLHDC8A, KLRK1, KRT20, LAMP5, LGALS1, LIPG, LMNB2, LRP4,
LY86, LY9, MAB21L2, MAP2K2, MAP2K6, MAP3K5, MAPKAPK2, MARCKSL1, ME1, MEF2C, MELK, MEP1A, METRN, MRPL12, MTA1, MUC2, MYL1, NEBL, NES, NKG7, NOP53, NQO1, NT5DC2, NUDT11, NUSAP1,
NVL, NXT2, OGFOD3, PADI2, PCCB, PCGF2, PCK2, PDE4B, PDE4D, PDLIM1, PIR, PKIG, PLAC8, PLAT, PLGRKT, PLIN3, PLK1, PLP1, PMP2, POLE2, POPDC3, PPP3R1, PRKCA, PRL, PRMT1,
PSIP1, PTP4A2, PTPRZ1, PTTG1, PTX3, PXMP2, RAMP1, RARRES1, RCAN1, RCN1, REG1B, REX1BD, RFC2, RFTN1, RNASE2, RNH1, RPL14, RPL36, RPP40, RPS4Y1, S100B, SATB2, SCD5, SERPINB6, SI,
SIDT1, SIVA1, SLC17A1, SLC1A1, SLC25A37, SLC26A3, SLC27A2, SLC47A1, SLC5A6, SLN, SMARCD2, SNCA, SORBS3, SPINK2, SPINK4, SRC, SRGN, SRPX, STAT4, STMN2, TARP, TENT5C, TFF1, TIMP4, TMEM160,
TMEM38B, TNC, TNFRSF17, TNIK, TPM2, TPM4, TPX2, TRAF1, TRIM16, TRIP10, TRPM3, TSEN2, TTF1, UBE2E1, UBE2S, UGT2B17, UNG, WNT5A, WWTR1, ZNF586
